Gene set: Citalopram-40 mg/kg in Corn Oil-Rat-Liver-5d
Species: Rattus norvegicus
Database: Enrichr library DrugMatrix
Set type: genes differentially expressed in rat or human cells and tissues after a compound
Resource: https://ntp.niehs.nih.gov/drugmatrix/

Up-regulated or higher (314):
Ang Mrpl53 Eif4ebp1 Eif3h Cfi Hmgn1 Psmb7 Sdc2 Dazap1 Mrpl9 Cept1 Phpt1 Rps6 Glyatl2 Cr1l Nt5e Micos10 Cd63 Ugp2 Pgrmc1 Snw1 Spp2 Fth1 Atp5mf Hsd3b7
Dmac1 Mrps27 Cela1 Serpind1 Psmb4 Rpl32 Tmem126a Retsat Atp5f1a Etfb Rab5if Decr1 Atp5f1c Apcs Ran Tram1 Os9 Rnd2 Eif2s2 Cxxc5 Pfkfb1 Serpina10 Aadat Bsg Masp2
Uxt Rpsa Crot Rcl1 Bcap31 Cstb Gabarap Fmo1 Ndufa5 Tbca Tspan12 Dnajc15 Pabir1 Lrpap1 Map2k5 Nfib Pbld1 Msrb1 Cp Cars1 As3mt Mpst Asgr1 Cnn3 Trir
Sdhd Smim14 Ccs Fkbp11 Echs1 Amfr Prdx4 Oaf Nnt Psph Psat1 Rnase4 Cyp1a2 Pigr UGT1A6 Ebpl Rps15 Dram2 Grpel1 Lamtor2 Babam2 Ddc Cpn1 Rpl35a Timm23
Cdh1 Rps17 Mrps7 Washc3 C5h1orf50 Hsd17b2 Rpl29 Sec11a Adi1 Atp5mc1 Gjb1 P4hb Tardbp Gchfr Rida Gars1 Gclm Hypk Osgin1 Psenen Gne Scp2 Pgcka1 C2 Gch1
Agxt2 Ndufb7 Mif Ybx3 Pemt Nfe2l2 St3gal6 S100a13 Ubl3 C4bpa Vamp5 Fam162a Lamp1 Cd302 Fabp1 Lyplal1 Bud31 Rdh16 Higd2a Isyna1 Mrpl43 Vdac3 Use1 Mbl1 Rps20
Slc10a1 Perp Arf5 Dio1 Cdc50a Tmem256 Mrpl41 Uqcrh Plekhb1 S100a16 Ndufb5 Pdcd6ip LOC366772 Psma6 Slc37a4 Hsd17b10 Gadd45gip1 Tars1 Pfdn5 Apoa2 Dusp7 Sdf2l1 Ndufv2 Gtf2h5 Cbr4
Pc Nipsnap3a Vtn Rpl39 Wfdc2 Psme1 Ephx1 Mtss1 Psma4 Pxmp2 Cox7a2l Emc3 Orm1 Fgb Nlrp6 Vps29 Gemin6 Eef1b2 Hmgb1 Snrpel1 Upb1 Ei24 Cyp2a2 Ldhal1 Selenof
Cyp2c11 Smim26 Rps10 Nsa2 Rdh11 Gsta2 Ndufb11 Arg1 Mrps35 Mrpl16 Farsb Yipf1 Lipc Id3 Cisd1 Txndc15 Proc Gc Gart Pdcd2 Bri3 Gstm1 Gsta3 Pon2 RGD1563521 Yars1
Psma5 Fcgrt Gnpnat1 Acp3 Pdcd6 Rnaset2 Apoa1 Rbp1 Tpt1 Sult1a1 Slc38a3 Cth Mrpl27 LOC679725 Rpl10a Hacl1 Ndufs2 Commd5 G0s2 Gamt Hsbp1 Alb Asgr2 Sult1e1 Aadac
Tmem147 Cyp3a23-3a1 Atp6v1f Amacr Park7 Itih4 C18h18orf32 Tm4sf4 Nme2 Fcf1 Ethe1 Aasdhppt Timm13 Timm8a1 Npm1 Adra2b Rps8 Cdo1 Dnajb9 Ndufs6 Lgals8 Lamp2 Cdc42 Cyp3a18 Ccl6
Fabp7 Serpina3n Uqcc2 Bcas2 Akap4 Rnls Isca2 Serpina3m Rpl23 Psma2 Havcr1 Timm10 Rps11 Cops9 Iars1 Tcp11l2 Pold4 Klkb1 Npc2 Enpp2 Rpl6 SULT1C1 Gsr Ubl4a Polr2i
Sephs2 Arpc1a F10 Pth2r Cyp2c6 Nupr1 Icam1 Ccl22 Hcfc1r1 Sod1 HSD3B Rps5 Ces1c

Down-regulated or lower (286):
Xpo7, Pyroxd2, Mtarc2, Eci3, Tln2, C17h6orf62-ps1, Cyp7a1, Sparc, Cpb2, C9, Cxcl12, Mgat4b, Hal, Tst, Mvd, Serping1, Acox1, Katnbl1, Fads1, Slco2b1, Capn15, Ip6k1, Hsd17b6, Maob, Dgat2,
Akr1c14, Pklr, Mvk, Acadm, Arhgef19, Dpyd, Slc22a7, Fetub, Sult2a1, Slc22a18, Tmed7, Asic3, Fam98a, Wbp2, Pttg1ip, Nlgn2, Apoe, Hadhb, Rrp7a, Pah, Tmem176a, Lman1, Khk, Rad23b, Ghdc,
Sf3b2, Hspb8, Srd5a1, Uso1, Serf2, Fbxw5, Fndc3a, Smpd1, Stt3b, Ldha, Vps51, Ehhadh, Psmc2, Mrfap1, Ppa1, Tmed9, Sptbn1, RGD1565157, Faap24, Nptxr, Vdac2, Kdelr2, Usp3, Abcc6, Hpn,
Zfp36l1, Hspe1, Acadl, Aif1, Msmo1, Acaa1b, Slc25a25, Macrod1, Mfsd2a, Tubb4b, Selenbp1, Pck1, RGD1565889, Helz2, Tacr1, Pnrc1, Nit1, Comt, Hp, Tfrc, Psmg1, Lypla1, Rbm8a, Atp1b1, Cd36,
Serp1, Snx3, Atp6ap2, Fahd2a, Napa, RGD1561181, Cops4, Sar1b, Fasn, Tcp1, Gda, Furin, Pmvk, Sumo3, Vkorc1, Pecr, Atp5mc3, Ube2l6, Myh9, Nubp1, Acaa2, Prdx1, Nit2, Psmd4, Tsku,
Htra1, Btf3, Ftcd, Phb2, Gstt3, Pkdcc, Inhbe, Adh1c, Agpat2, Nsdhl, Slc27a2, Mlycd, Acly, Fam120a, Fbp1, Hmgcr, Coa5, Guk1, Baat, Gck, Rpl12, Cmpk1, Popdc2, Acsl1, Acta2,
Egfr, Mrps5, Enc1, Pmpca, Mgat3, Itih3, Dapk1, Dpys, Cavin3, Phlda3, Dek, Rpl10, Hadh, Tollip, Tsc22d1, Eif4g2, Eef2, Canx, Nploc4, Ctdsp1, Diaph1, Acsl4, Sypl1, Atp13a1, Plpp3,
Aldh3a2, Abcb11, Aspg, Depp1, Nrep, Magt1, Cpa1, Ca3, Lcat, Psmb3, Uqcrc2, Prodh2, Cyp2e1, Ppp1r3c, Nedd4, Serpina3c, Dnpep, Btg2, Sert1, Azgp1, Kdelr1, Pgrmc2, Cdv3l1, Itpa, Gpm6a,
Hspa5, Pdia5, LOC120101643, Gbe1, Rarres2, Ndufa3, Samm50, Ugt2b15, Slc25a10, Tprg1l, Me1, Ammecr1l, Bckdhb, Ugdh, Ola1, Ndufb8, Shmt2, Rack1, Cd74, Prg2, Ahcy, Psmd2, Stac3, Kgd4, S100a9,
Akr1a1, Serpini2, Tmem205, Cyp2f4, Clk4, Pdia4, Cyp2c22, Pgap6, Acy1, Mrpl11, Pgam1, Mtarc1, Ibsp, Sc5d, Scarb1, Pon1, Stat2, Sds, Alas2, Slc38a2, Mmp2, Dusp3, Tat, Nherf1, Apoa5,
Haao, Srsf11, Copa, Tent2, Lyve1, Hnrnpm, Tnfaip1, Hrg, Copb2, G6pc1, Csrp1, Kcna2, Abi1, Sub1, Notch2, Akr1d1, Slc25a3, Afg3l2, Selenop, Papss2, Tob2, Dus1l, Pitpnb, Insig2, Cyp4f6,
Fh, Acads, Adamts1, Hmga2, Adora3, Flna, Prlr, Cbs, Cox5a, Rnf10, Glod5
